Organism: Mus musculus
Source: Enrichr library HDSigDB Mouse 2021
Set type: gene signatures collected for Huntington's disease research
Resource: https://www.hdinhd.org/

Genes (557):
Abca1, Abca7, Abcb10, Acin1, Acot1, Acot7, Acsf3, Actr5, Acy3, Adamts19, Adamts6, Adgrg1, Adgrg2, Adi1, Afg3l2, Agbl4, Agl, Ahi1, Aip, Akain1, Akirin2, Aldh9a1, Anapc7, Ankrd45, Ano5,
Anp32e, Anxa5, Appbp2, Aqp11, Arhgap11a, Arhgap36, Arid5b, Armcx4, Armcx6, Arrdc1, Asap3, Asb16, Asf1b, Asl, Aspdh, Atad2b, Atat1, Atp10b, Atp2a3, Bag2, Bahcc1, Baiap3, Barx1, Bckdhb, Bend3,
Bend4, Bex1, Bid, Brinp3, Brs3, Btc, C4b, Calcrl, Camk2n2, Cand2, Capn12, Capn5, Caprin2, Casq1, Cast, Castor2, Cbr1, Cbx4, Cbx7, Cbx8, Ccar1, Ccdc138, Ccdc177, Ccdc77, Ccdc87,
Cchcr1, Ccne1, Ccr5, Cd200, Cdadc1, Cdc20, Cdc25a, Cdc42ep1, Cdc45, Cdc50b, Cdca2, Cdca3, Cdkl1, Cenpe, Cep120, Cep164, Cep192, Cfap184, Cfap54, Chadl, Chd3, Chtf18, Cited2, Ckap4, Cks1b,
Cks2, Cln3, Cnnm3, Cnpy4, Cnrip1, Cntn6, Cntrl, Col11a1, Col6a2, Col9a2, Cptp, Cracd, Creb3l2, Csf2ra, Cst7, Cuedc1, Cul7, Cyb5r1, Cyp4x1, Cys1, Dach2, Dchs1, Ddx18, Ddx21, Dedd,
Dgka, Dhrs4, Dhx37, Dleu7, Dlg5, Dlk1, Dll3, Dnal1, Dpyd, Drc4, Dtx3l, Dusp15, Dusp16, Dynll2, Dzip1, Ece2, Ecm1, Ect2, Eif2ak2, Eif3b, Elac1, Emid1, Enah, Enkur, Enpp3,
Epb41l4b, Erap1, Erbb3, Ercc3, Ermard, Esr1, Etaa1, Exoc3l4, F2r, Faim, Fam219b, Fam3c, Fam50a, Fam72a, Fat1, Fbn1, Fchsd1, Fgd1, Fgd3, Fibin, Fkbp14, Fkbp4, Flnc, Foxp4, Gaa,
Gab2, Galns, Galnt6, Gata2, Gatad2a, Gdap1l1, Gfap, Gfpt1, Gga1, Ggact, Gjc2, Gldn, Gmds, Gnai2, Gng3, Gng4, Gpkow, Gpr161, Gpr179, Gpr45, Gprasp1, Gprasp2, Grb10, Greb1, Greb1l,
Grn, Gspt2, Gsto1, Gtf3c6, Gtse1, Gucy2f, Gusb, H3c13, Hap1, Haus7, Hcfc1r1, Hdac7, Hepacam, Hexim1, Hipk2, Hk1, Hmg20a, Hnrnpa2b1, Hnrnph3, Hook2, Hoxc4, Hoxc5, Hpgd, Hs3st1, Hsf4,
Hsp90ab1, Hspbap1, Idh3a, Ifi44, Ifit1bl1, Igf2bp3, Igsf10, Igsf3, Il12rb1, Il17rb, Insc, Insyn2b, Irf7, Irx5, Itfg2, Itgav, Itgax, Itgb4, Itpkc, Kazald1, Kif26b, Kif7, Klhl1, Klhl14, Klhl20,
Lad1, Laptm5, Lctl, Lhfpl5, Lin28b, Lmf2, Lmx1b, Lrrc47, Lrrc9, Lrrn3, Ltbp4, Ltk, Macrod1, Macroh2a1, Mad2l1, Magee2, Magel2, Map2k3, Map3k20, Mapda, Marcksl1, Mastl, Mcm6, Meox2, Mex3a,
Mfn1, Mgat4c, Micu3, Mir100hg, Mir134, Mir382, Mir543, Morc4, Mpzl1, Mrgpre, Mri1, Mroh1, Msi1, Mta3, Mybl1, Myd88, Myl6b, N4bp2, Naa80, Nacad, Nagk, Nap1l5, Ncapg, Nectin2, Nelfb,
Nexmif, Nfam1, Nfatc3, Nfe2l3, Nfil3, Nfxl1, Nfya, Nfyc, Nif3l1, Nipal4, Nkpd1, Nkx2-2, Nkx6-1, Nol10, Nop14, Npr2, Npy1r, Nr1h2, Nrip2, Nudt12, Nudt6, Oas2, Olig1, Onecut1, Onecut2,
Otud7b, P2rx7, Pabpn1, Pafah1b3, Palld, Panx2, Parp10, Parp12, Parp14, Parp8, Parp9, Pask, Pax6, Pcbd2, Pcdh19, Pcdh20, Pcdhb15, Pcdhb17, Pcdhb18, Pcdhb19, Pcdhb2, Pcdhb22, Pcdhb3, Pcdhb4, Pcdhb7,
Pced1a, Pcsk1n, Pde6b, Phf1, Phf2, Phyh, Pla2g4a, Plcz1, Pld6, Plxna3, Plxnb3, Pnn, Podxl2, Poglut3, Pola2, Polr2a, Pou4f1, Ppl, Ppm1g, Ppp1r26, Ppp1r3f, Ppp2r1b, Prepl, Prkar2a, Prob1,
Prox1, Prpf3, Prpsap1, Prr11, Prr13, Prr22, Prr3, Prrc1, Prrc2c, Psmb10, Psmc3ip, Psmd3, Psmd7, Psme1, Qpct, Rab23, Rab9b, Racgap1, Rbm11, Rbm8a2, Rcor2, Rdh12, Recql4, Rel, Relb,
Rgs19, Rhno1, Rhov, Rln1, Rnf213, Rnf26, Rnf5, Rpl28, Rpl3, Rps6ka6, Rsad2, Rskr, Rtl8a, Rtp4, Sack1b, Sall1, Sall3, Samd14, Sap130, Sass6, Sat2, Scn9a, Scrn2, Sdha, Selenon,
Sema3d, Sema4d, Sema4g, Sema6c, Sfmbt2, Sgf29, Sh3bp5, Sh3tc2, Sh3yl1, Shisa3, Shmt2, Skor1, Slc1a6, Slc2a10, Slc30a2, Slc35e3, Slc35f5, Slc35g2, Slc38a1, Slc39a6, Slc5a5, Slc75a1, Slc7a1, Slitrk6, Smc2,
Smim24, Smoc1, Snf8, Snhg11, Snhg3, Snrnp48, Sox10, Spaca6, Spag4, Spag5, Spag6l, Spata1, Sphk2, Srebf1, Srprb, Srsf4, Ssh1, Stambpl1, Stat1, Stat4, Stil, Stip1, Stk33, Stk36, Strip1,
Stx12, Stxbp6, Sugp1, Sumf2, Susd2, Suv39h1, Sycp2l, Syde1, Syp, Sytl2, Taf15, Taf4b, Taok3, Tap2, Tbkbp1, Tceal3, Tceal5, Tcfl5, Tcof1, Tcp11l1, Tctn2, Tdrd5, Tent5b, Tex14, Thbs2,
Thsd1, Timp2, Tjap1, Tmc3, Tmem130, Tmem192, Tmem255a, Tmem278, Tmem86b, Tmprss5, Tmub1, Tnfrsf13c, Tnnt2, Tns3, Tox3, Tpx2, Tra2a, Trim17, Trim25, Trim26, Trim56, Trmt2b, Trpv2, Tsc22d2, Tspan6,
Ttc28, Ttc39a, Ttn, Tubd1, Tusc1, Twist1, Ube2l3, Usp13, Usp18, Vangl2, Vat1, Vill, Vps37d, Vwa5b2, Wbp2, Wdr5b, Wdr6, Wdr76, Wipf1, Wiz, Wt1, Xrcc2, Yipf2, Zc3hav1, Zcchc12,
Zcchc3, Zcwpw2, Zdbf2, Zfas1, Zfp92, Zscan2, Zscan29

Gene set: Genes Up-Regulated In R6/1 HD Mice PMID30811995
Study: PMID:30811995
